Set: CPC001 PC3 24H-jak3 inhibitor ii-10.0
Species: Homo sapiens
Database: Enrichr library LINCS L1000 Chem Pert
Set type: genes differentially expressed after treatment with a drug or compound
Resource: https://clue.io/

Up-regulated or higher (69):
APOF, ARHGAP35, BMP3, CDH3, CLCNKB, CRB1, DNAH9, DNM1L, DUSP7, FGA, IGHM, INO80B, ITGBL1, KBTBD11, KIF5B, L1CAM, MAPKBP1, NCOA3, NFIB, NPEPL1, NPHP4, NUDT7, OSBPL7, PGAM1, PKLR,
PLSCR2, PLXDC1, PLXNA1, PODXL, PPP1R14B, PPP2R5B, PRX, RASA1, REEP4, RGS5, RIMS2, RNASEH2A, RPA1, RPL18, RREB1, SERPINB13, SIGLEC8, SLC22A1, SLC29A1, SLC38A7, SNAPC3, SNCA, SOD2, SOX11, SPICE1,
SPINK2, SPPL2B, SQLE, SRC, SRGN, SRPK3, SSTR3, WASHC3, WHRN, WNT7A, WSB1, ZNF335, ZNF821, ZNF839, ZNF84, ZNRF4, ZP2, ZPBP, ZYX

Down-regulated or lower (36):
RAI14, CHKA, ARMCX6, NIPSNAP2, GUCY1B1, CDKN2D, HADHB, ADCY2, GNPAT, ATPAF2, CEP83, ATP6V0A2, GNAS, VIPAS39, SUGCT, ABHD2, EHD1, CYP4A11, AKT1, ZC3H7B, DNAH17, CFLAR, TSPAN6, B4GALT7, DNAL4,
DYRK1B, CCNF, GNG11, B4GALT4, CTNNA1, TSEN2, USP7, GCAT, CASP2, DSCR4, SLC5A6
